# LJP005 BT20 24H-neratinib-3.33

Organism: Homo sapiens
Source: Enrichr library LINCS L1000 Chem Pert
Set type: genes differentially expressed after treatment with a drug or compound
Resource: https://clue.io/

Up-regulated or higher (23):
ABHD4, ACTA2, ADRB2, ASNS, CLU, DDIT4, F13A1, FBLN1, FDFT1, GAS1, GDF15, GPX2, GREB1, GZMB, HMGCS1, HMOX1, HSPA1A, LYRM1, NR2F6, NUPR1, SLC7A11, TMT1A, WIPI1

Down-regulated or lower (15):
- CSGALNACT1 (chondroitin sulfate N-acetylgalactosaminyltransferase 1)
- IFRD2 (interferon related developmental regulator 2)
- FOSL1 (FOS like 1, AP-1 transcription factor subunit)
- CD44 (CD44 molecule (IN blood group))
- MET (MET proto-oncogene, receptor tyrosine kinase)
- EIF5A (eukaryotic translation initiation factor 5A)
- EGR1 (early growth response 1)
- LIMCH1 (LIM and calponin homology domains 1)
- PLK2 (polo like kinase 2)
- NME4 (NME/NM23 nucleoside diphosphate kinase 4)
- SOX9 (SRY-box transcription factor 9)
- BZW2 (basic leucine zipper and W2 domains 2)
- DCBLD2 (discoidin, CUB and LCCL domain containing 2)
- ITGA6 (integrin subunit alpha 6)
- NR2F2 (nuclear receptor subfamily 2 group F member 2)
